# MAST2 knockdown 96h MCF7

Organism: Homo sapiens
Source: Enrichr library L1000 Kinase and GPCR Perturbations
Set type: genes differentially expressed after knockdown, knockout, mutation or overexpression of the named gene
Resource: https://clue.io/

Up-regulated or higher (300):
AANAT, ABRAXAS2, ACSL6, ADAM18, ADAM20, ADAMTSL2, ADCYAP1R1, ADGRB3, ADRA1A, AGFG2, AMELY, AMOT, ANKRD26, ANKS1B, APBA3, APBB3, APC, APC2, ARR3, ASCL2, ASMTL-AS1, ASTN1, ATF6B, ATP2B3, ATP9B,
AVPR1A, B3GNT4, BLTP1, BTN2A3P, BTRC, C10orf88, C1orf35, C3orf36, CACNA1B, CACNA1C, CADM4, CALY, CCDC93, CCT8L2, CDADC1, CDX4, CERNA1, CHRNA3, CHRNA4, CHRNB3, CHRNB4, CLCNKB, CLDN16, CMA1, CNNM2,
COLQ, COPS7B, COQ7, CPNE6, CREBBP, CRHR1, CRHR2, CROCCP3, CRTC1, CRYBB2P1, CYSLTR1, DBH, DCLK2, DKFZP434C153, DMTF1, DRD2, DTNB, DUX4L8, EIF2B4, EMX1, ENTPD7, EPB41L5, EPOR, ESPN, ETAA1,
EVX1, FAM163A, FAM76A, FCGR1A, FKRP, FMO6P, FN3K, FOXD2, FOXN2, FSCN2, FUBP3, GAB1, GABRG3, GABRQ, GARNL3, GCGR, GDNF, GEMIN7, GNRHR, GPR50, GRIN2C, GRK4, GRTP1, H2BC11, H4C7,
HCN4, HES2, HHLA1, HMHB1, HOXA2, HOXA3, HOXA6, HOXA7, HOXD9, HR44, IGSF9B, INSL6, IQCH, IVD, JPH3, KCNA4, KCNC3, KCNK13, KIF17, KLHL35, KMT2D, KRTAP1-3, KRTAP4-7, KRTAP9-9, L3MBTL1,
LAMB4, LATS1, LBX1, LILRA2, LINC00588, LOC100127886, LOC100130741, MAGEB3, MAPK4, MAPK8IP3, MATN4, MCF2, MCPH1, MED27, MED7, MGAT4C, MINDY2, MINK1, MKRN2, MKS1, MORF4L1, MROH9, MYCT1, NACA4P, NAT9,
NCLN, NECTIN1, NEIL1, NEUROG3, NFKB2, NOP14-AS1, NOSIP, NOX3, NPFF, NPY2R, NR1I3, NR2E3, NRDE2, NRF1, NRP2, NTN3, NUDT13, OMP, OR10C1, OR12D2, OR2J2, OR2J3, OR3A2, OR5I1, OR7A10,
OR7A17, OR7C1, OSBPL7, PAPOLG, PAPPA2, PCDH7, PCDHA10, PCDHA5, PCDHA6, PCDHB1, PCDHB17P, PCDHGA11, PCDHGA9, PCNX2, PDE11A, PDE7B, PDHX, PDIA2, PDZD7, PFKFB4, PHF20L1, PIAS4, PIN1P1, PKLR, PLA2G6,
PLA2R1, PLSCR2, PNLIPRP1, POFUT2, PPARA, PPP2R2B, PPP4R2, PTH, PVT1, RAB7A, RAB9BP1, RALGAPB, RBM26, RBM34, RBM48, RBMXL2, RFX1, RHPN1-AS1, RIMS2, RNF32, RPL13A, RPL7, RRH, SAFB, SAFB2,
SCAND2P, SCN11A, SFSWAP, SIRT4, SLC25A3, SLC25A42, SLC35A2, SLC38A7, SLC4A10, SLC5A5, SLC5A7, SLC6A11, SLC6A2, SLC8A1, SMAD6, SMG7-AS1, SMIM2, SNTG2, SP2, SPIN2A, SPR, SPTBN5, SRPK2, ST20, SYK,
TAS2R16, TBX1, TDRKH, TEF, TEX12, TEX13B, TEX28, TLX2, TNP2, TOM1L2, TPT1, TRAPPC11, TRAPPC13, TRIM46, TRPC3, TSC2, TTYH1, UBOX5, UNC5C, USP53, VDAC1, VENTXP1, VHL, VPS11, VPS13C,
VPS53, WNT6, WRNIP1, YTHDC1, ZBTB14, ZBTB33, ZBTB7A, ZCCHC4, ZFTRAF1, ZKSCAN8, ZNF225, ZNF234, ZNF236, ZNF268, ZNF280D, ZNF3, ZNF343, ZNF41, ZNF460, ZNF500, ZNF518A, ZNF613, ZNF696, ZNF8, ZXDB

Down-regulated or lower (300):
ABI2, ABTB2, ADAM29, ADAM30, ADAM5, ADAMTS8, ADARB1, AFF3, AKIRIN2-AS1, ALX3, ANKRD2, APBA1, ARL3, ATXN3L, BMP3, BRME1, C10orf95, C13ORF41, C22orf46P, CACNB1, CAV3, CCDC57, CCDC85B, CCHCR1, CD207,
CD3G, CD6, CD84, CDON, CEACAM21, CEP250, CEP295, CGGBP1, CGREF1, CHAF1B, CHD2, CHRNA10, CLSPN, CNGB3, CNR2, COL19A1, COX6A2, COX6C, CRYGB, CSF3, CSNK1G1, CST8, CTAGE11P, CTAGE9, CTNNA3,
CYLC1, CYP2A13, DAB1, DCLRE1B, DENND6B, DGCR11, DHPS, DHX32, DLEC1, DMC1, DSTNP2, EFCC1, EFHC2, EIF2AK1, ELOA, EMILIN2, EN2, EPB41, EPM2A, ERC1, ERC2-IT1, ETV3, EYA3, FABP2, FAM153A,
FAM186A, FAM204A, FAM66D, FBXO40, FOLR2, FOXE3, FSTL4, GABRA3, GABRB2, GABRR2, GART, GCKR, GCNT4, GDAP2, GLRA2, GML, GNAI3, GNG13, GP6, GPR3, GPRIN2, GRIA1, GSN-AS1, GTPBP1, GUCY1A2,
H2AP, H2BC13, H3C1, H4C6, HCFC1, HCRTR2, HIVEP3, HMGB1, HOXB8, HS3ST3B1, HTR3B, HTR6, ICOSLG, IFNA10, IFNA14, IFNA21, IFNA4, IFNB1, IL10, IL17A, IL1RAPL2, IL21, IL23A, IL3, IL9R,
IMPG2, INTS7, ITGAE, ITGB5, KCNA1, KCNJ9, KCNK7, KCNMB2, KCTD20, KIAA0509, KIAA0586, KIF1C, KIF24, KIFC3, KIR2DS3, KLF17P1, KLHL18, KLK13, KRT12, KRT84, KRTAP5-9, LAG3, LDB3, LDHA, LIM2,
LOC100130331, LOC100131532, LOC100287387, LOC100287483, LOC441601, LOC57399, LOC730227, LRRC20, LRRC23, LRRC36, MAP1A, MAPK1IP1L, MAST2, MBD2, MED25, MEPE, MKRN7P, MRE11, MRTFA, MSI1, MTMR8, MYL3, MYOG, MYOZ3, NABP1,
NAV3, NDUFAF5, NENF, NEUROD2, NF2, NFX1, NOL6, NR6A1, NRL, OPRM1, OR1D2, OR1F2P, OR2F1, OR7E24, OR7E47P, PARD6B, PATZ1, PCYT1B, PDE1C, PDE4D, PDE6A, PEX5L, PFN1, PHTF2, PKD1L1-AS1,
PKM, PLAAT2, POLA2, POLG, POLH, POLR2L, POU3F4, PPIA, PPP1R2C, PPP1R3A, PPP2R5E, PRKAA2, PROC, PRORP, PRSS23, PRY, PURG, QSER1, QTMAN, RAB30, RANBP1, RBFA, RER1, RFX3, RNF8,
RNGTT, ROBO3, ROS1, RPL3, RPL39, RPS10, RPS15A, RPS16, RPS18, RPS23, RPS27, RPS6, RPS6KA6, RPS7, RRAGA, RSPH14, SACK1E, SCIN, SCTR, SCUBE3, SGCA, SGCD, SLC25A17, SLC2A4, SLC39A9,
SLC7A8, SLC9A3, SLC9A7, SLCO5A1, SP3P, SPATA6L, SPATS2, SPDEF, SPECC1L, SREBF2, SRGAP2, SSTR2, ST3GAL4, STXBP5L, SYNPO2L, TAAR5, TAB1, TACR1, TACSTD2, TBC1D2B, TBL1Y, TBR1, TBX5, TCP10L, TCP10L3,
TFAP4, TFF1, TFIP11, THPO, TMC7, TMCO1, TMEM39B, TNR, TRIM15, TRMT44, TRMT9B, TSNAXIP1, UCP3, WDR76, WNT2B, XIST, YIF1B, ZHX3, ZIC4, ZIM2, ZNF197, ZNF257, ZNF280A, ZNF362, ZNF484
